Organism: Homo sapiens
Source: Enrichr library LINCS L1000 Chem Pert
Set type: genes differentially expressed after treatment with a drug or compound
Resource: https://clue.io/

Up-regulated or higher (40):
- KLHL21 (kelch like family member 21)
- APEH (acylaminoacyl-peptide hydrolase)
- CDC40 (cell division cycle 40)
- TDRD3 (tudor domain containing 3)
- ASMTL (acetylserotonin O-methyltransferase like)
- KCND3 (potassium voltage-gated channel subfamily D member 3)
- NFX1 (nuclear transcription factor, X-box binding 1)
- RABGAP1 (RAB GTPase activating protein 1)
- IFT122 (intraflagellar transport 122)
- UBE2C (ubiquitin conjugating enzyme E2 C)
- DCUN1D4 (defective in cullin neddylation 1 domain containing 4)
- MAP3K4 (mitogen-activated protein kinase kinase kinase 4)
- UBQLN2 (ubiquilin 2)
- DCTD (dCMP deaminase)
- USP22 (ubiquitin specific peptidase 22)
- CYP1A2 (cytochrome P450 family 1 subfamily A member 2)
- SH3BP5 (SH3 domain binding protein 5)
- KCNH4 (potassium voltage-gated channel subfamily H member 4)
- AP1S1 (adaptor related protein complex 1 subunit sigma 1)
- CDC45 (cell division cycle 45)
- BRAP (BRCA1 associated protein)
- SYK (spleen associated tyrosine kinase)
- ADH5 (alcohol dehydrogenase 5 (class III), chi polypeptide)
- NOL7 (nucleolar protein 7)
- CCR1 (C-C motif chemokine receptor 1)
- APOBEC3A (apolipoprotein B mRNA editing enzyme catalytic subunit 3A)
- PPP2R5A (protein phosphatase 2 regulatory subunit B'alpha)
- ATXN10 (ataxin 10)
- SEC22A (SEC22 homolog A, vesicle trafficking protein)
- JPT2 (Jupiter microtubule associated homolog 2)
- ZNF862 (zinc finger protein 862)
- WASHC3 (WASH complex subunit 3)
- MX2 (MX dynamin like GTPase 2)
- DENND5B (DENN domain containing 5B)
- ART3 (ADP-ribosyltransferase 3 (inactive))
- HNRNPAB (heterogeneous nuclear ribonucleoprotein A/B)
- NR0B2 (nuclear receptor subfamily 0 group B member 2)
- NR0B1 (nuclear receptor subfamily 0 group B member 1)
- ARID5B (AT-rich interaction domain 5B)
- AKR1B1 (aldo-keto reductase family 1 member B)

Down-regulated or lower (100):
- ARHGAP11A (Rho GTPase activating protein 11A)
- CBLB (Cbl proto-oncogene B)
- GLRX (glutaredoxin)
- ABCC6 (ATP binding cassette subfamily C member 6)
- PKLR (pyruvate kinase L/R)
- APMAP (adipocyte plasma membrane associated protein)
- COPS7B (COP9 signalosome subunit 7B)
- DCPS (decapping enzyme, scavenger)
- AMPD1 (adenosine monophosphate deaminase 1)
- RUVBL1 (RuvB like AAA ATPase 1)
- MTCL1 (microtubule crosslinking factor 1)
- HHLA1 (HHLA1 neighbor of OC90)
- ANPEP (alanyl aminopeptidase, membrane)
- HEATR1 (HEAT repeat containing 1)
- ALDH7A1 (aldehyde dehydrogenase 7 family member A1)
- ATF5 (activating transcription factor 5)
- MYDGF (myeloid derived growth factor)
- OTUB1 (OTU deubiquitinase, ubiquitin aldehyde binding 1)
- IKBKE (inhibitor of nuclear factor kappa B kinase subunit epsilon)
- GJB3 (gap junction protein beta 3)
- FFAR2 (free fatty acid receptor 2)
- CCL5 (C-C motif chemokine ligand 5)
- CAPRIN1 (cell cycle associated protein 1)
- MYCBP2 (MYC binding protein 2)
- CD7 (CD7 molecule)
- RPL18 (ribosomal protein L18)
- RETSAT (retinol saturase)
- NR3C1 (nuclear receptor subfamily 3 group C member 1)
- NOC2L (NOC2 like nucleolar associated transcriptional repressor)
- CNOT3 (CCR4-NOT transcription complex subunit 3)
- CMAS (cytidine monophosphate N-acetylneuraminic acid synthetase)
- WIPF2 (WAS/WASL interacting protein family member 2)
- IFI44L (interferon induced protein 44 like)
- SPAG7 (sperm associated antigen 7)
- XK (X-linked Kx blood group antigen, Kell and VPS13A binding protein)
- TWF2 (twinfilin actin binding protein 2)
- LSR (lipolysis stimulated lipoprotein receptor)
- ARID3B (AT-rich interaction domain 3B)
- ALDH1L1 (aldehyde dehydrogenase 1 family member L1)
- IGHM (immunoglobulin heavy constant mu)
- MELK (maternal embryonic leucine zipper kinase)
- ATXN1 (ataxin 1)
- CENPE (centromere protein E)
- ADM (adrenomedullin)
- IKBKB (inhibitor of nuclear factor kappa B kinase subunit beta)
- RPA1 (replication protein A1)
- IQGAP1 (IQ motif containing GTPase activating protein 1)
- CDH4 (cadherin 4)
- GM2A (ganglioside GM2 activator)
- GPD2 (glycerol-3-phosphate dehydrogenase 2)
- RSRP1 (arginine and serine rich protein 1)
- ABR (ABR activator of RhoGEF and GTPase)
- ASIC2 (acid sensing ion channel subunit 2)
- AKAP13 (A-kinase anchoring protein 13)
- KLF9 (KLF transcription factor 9)
- ASB8 (ankyrin repeat and SOCS box containing 8)
- BCKDHB (branched chain keto acid dehydrogenase E1 subunit beta)
- ADCY9 (adenylate cyclase 9)
- EFHD1 (EF-hand domain family member D1)
- AICDA (activation induced cytidine deaminase)
- BTBD3 (BTB domain containing 3)
- HMBS (hydroxymethylbilane synthase)
- SKIC2 (SKI2 subunit of superkiller complex)
- EYA2 (EYA transcriptional coactivator and phosphatase 2)
- CDC14B (cell division cycle 14B)
- DBP (D-box binding PAR bZIP transcription factor)
- BECN1 (beclin 1)
- CCDC33 (coiled-coil domain containing 33)
- PLXNA1 (plexin A1)
- ACTB (actin beta)
- COG2 (component of oligomeric golgi complex 2)
- SLC3A2 (solute carrier family 3 member 2)
- DIDO1 (death inducer-obliterator 1)
- EDA2R (ectodysplasin A2 receptor)
- BBS4 (Bardet-Biedl syndrome 4)
- C5 (complement C5)
- APOOL (apolipoprotein O like)
- SMNDC1 (survival motor neuron domain containing 1)
- ABCC8 (ATP binding cassette subfamily C member 8)
- BIRC3 (baculoviral IAP repeat containing 3)
- ZNF132 (zinc finger protein 132)
- NRG1 (neuregulin 1)
- GFER (growth factor, augmenter of liver regeneration)
- DNAH6 (dynein axonemal heavy chain 6)
- EBP (EBP cholestenol delta-isomerase)
- ADAM28 (ADAM metallopeptidase domain 28)
- PAK6 (p21 (RAC1) activated kinase 6)
- HFE (homeostatic iron regulator)
- MMP1 (matrix metallopeptidase 1)
- APOBEC3G (apolipoprotein B mRNA editing enzyme catalytic subunit 3G)
- HLA-DRA (major histocompatibility complex, class II, DR alpha)
- CNOT8 (CCR4-NOT transcription complex subunit 8)
- RREB1 (ras responsive element binding protein 1)
- ABCF2 (ATP binding cassette subfamily F member 2)
- PRRC2C (proline rich coiled-coil 2C)
- CCDC81 (coiled-coil domain containing 81)
- CUL9 (cullin 9)
- COPS8 (COP9 signalosome subunit 8)
- TMEM230 (transmembrane protein 230)
- PIN1 (peptidylprolyl cis/trans isomerase, NIMA-interacting 1)

Set: CPC006 RMUGS 6H-cot-10b-44.4
